# A-Netherlands-602-2009(H1N1)_0Hour_None_GSE40844

Organism: Homo sapiens
Source: Harmonizome dataset GEO Signatures of Differentially Expressed Genes for Viral Infections
Set type: virus perturbation
Association: gene-virus associations by differential expression of gene following viral infection
Measurement: gene expression by microarray

Increased expression (300):
TECTB, ZFP1, NTN5, HIC1, GPR161, SPACA7, GABRQ, TMC2, GLB1, RPA4, PAIP2, CLEC2B, CLDND2, PKLR, LOC644135, KIF3C, IL1RAPL1, FAM219B, ECT2, TRPC6, SNAP25, CYB5R5, MS4A6E, MIR646HG, ZDHHC22,
CCL18, TYR, GARIN6, C9orf50, ENKUR, LINC00301, GRAMD1B, LSAMP, ELMO2, GPRC5A, HS3ST3B1, CRP, LINC00208, NLRP14, APMAP, WDR25, SLC35F1, KLRK1, OR4N4, SALL2, PLIN1, NSG2, OR13D1, LOC100130964, OR7A10,
HLA-J, ANK1, OR51G1, OTX2, TAS2R13, TDH, JAZF1, DOK2, ADGRA3, CBLL2, SPTBN2, RAB39B, NKAIN3, SDS, TBC1D10C, SCN5A, LOC114224, FBLN2, LOC100127972, HOXB3, PARVG, ZNF295-AS1, ZNF248, WNT3A, ZNF844,
PIWIL2, HHIPL1, ABCA6, TSPYL3, C3orf62, UNQ6494, AHSG, SIX6, B4GALT2, CISH, CCDC158, OR5I1, DOCK8, LILRA4, FCER2, TRPM3, UBL4B, MBTD1, NME8, LCE2B, LRRC19, CD80, RAB43, IL5RA, SSTR4,
LOC643355, FKBP4, SPARC, GPR31, STUM, BTNL3, LOC100505851, CEP19, LOC645427, CD36, SIGLEC12, APBA1, SPATA31H1, RDH12, SMPX, KNG1, SYT6, SCNN1G, KCNV2, SLC17A3, MAN1C1, SPDYE2, TERF2IP, TREML2, TACR3,
SUFU, CCR4, LAMB2P1, MAP2K7, FAM223B, TSBP1, SIGLEC8, LOC100131662, STK24, CXCL3, RPRM, ZDHHC19, MOG, NLRP8, TSSK6, LOC441601, SH2B3, MEX3B, ADAM30, CD84, HVCN1, LOC100507521, TMPRSS12, LZTS1, NECAB1,
KCNQ2, OR4C1P, PPP1R21, IL10, DIO1, UPK1A, SEPTIN12, ZNF287, LRRC32, ZNF823, ITIH3, REM1, CES1P1, DSG4, ZNF80, DRP2, ZSWIM3, OR1L3, NME9, RIC8B, ADAM9, MYO1D, DSCAM-AS1, GSTM2, RERE,
KRTAP13-2, FILIP1, KIAA1661, INGX, DELEC1, ERVH-6, PPP1R14D, ACE, PDZK1IP1, ZNF230, HLA-DQA1, PLD4, ADRA2B, ABTB3, ADH1A, CD244, TTTY2, COPZ2, RARA, UBL3, LBP, KBTBD12, IL2RG, SPDYE3, CRB2,
RPL15, SLITRK5, LOC100132790, FER1L6-AS2, ZNF300P1, MX2, SMAP2, TUBB3, TEK, GDF3, TNNT3, IQCF4P, TREM2, LYZL4, NDRG3, SOX14, GBP5, SLC4A8, SAA3P, EFNA1, TBX5-AS1, GOT2, GARIN3, PPY2P, LOC100288721,
C12orf75, DRD3, AKR1C4, CUX2, IL13, B3GAT1, CES5A, OR10T2, SSTR5-AS1, TMC1, ZKSCAN3, NAIP, CXCL17, DOP1B, WNT5B, GRIK3, L3MBTL4, LY86-AS1, GTF2IRD1, ODAD1, PFN3, FBXO42, PSD, SNCAIP, TTI1,
CSTL1, ZDHHC7, SLC8A3, SCN2A, FCAR, BPIFB1, OPRK1, SDR9C7, TGIF2LY, SEMA6D, SLC23A2, SAE1, CASKIN2, FLJ38379, LINC02880, LOC100507033, CST8, LOC284561, POU4F2, SPANXD, CYP3A43, TMEM106A, GBGT1, MAGEA1, SUGT1P3,
TK2, CDH12, RAET1E, STAT4, PLGLB1, ARSK, CCKAR, HCN3, IDH1, POU3F2, SNIP1, PADI3, TRH, MBD3L2, ACVRL1, MGC4859, WDR72, NPVF, RPA1, NLRC4, SYT2, ARPP19, FLJ36000, CASQ1, MYO7B

Decreased expression (300):
RTN1, KCNJ9, LILRB2, LDHAL6B, FBXL9P, HBS1L, RBM48, KLF11, CALN1, SRSF8, RIPOR2, CFAP91, ZNF649, CCL7, CENPN, MIS12, DPPA4, DIPK1C, LGALS16, SULF1, VWA8, EAF1, KCNC1, KNDC1, H2BC15,
TXK, LOC100996579, POGZ, EPB41L4B, CYP1B1, GEMIN4, KAAG1, LINC02693, GAPDHS, CFHR5, SNRPD1, RPE, GCC2, HEPACAM, CALHM4, CBLIF, TMX4, KRR1, ST7-AS1, CD69, WDR87, SLC9B1, MYO15B, HPGD, SLC4A4,
CCDC117, IL1RAP, ADAMTS3, SIGLEC11, BMPER, CBX3P2, PFDN2, RGS2, DTD2, PCYT1B, SLC39A14, PRLR, CH25H, NR1D2, NDUFS6, FDX1, METTL2B, PRSS50, DYNC2H1, MYPN, TATDN1, MS4A3, FAM133A, CHI3L1, IQGAP2,
FSAF1, FLJ40453, GBP1, WBP4, SPOCD1, SEC14L5, PDLIM5, DMD, P2RY8, ZNF577, WWC2-AS2, BCAS2, PCDHB6, CD70, CHST15, MTX3, HTR7P1, ZBTB1, SOX7, ANAPC4, MYO16, EGF, SSX7, SNAI2, C1orf52,
ST8SIA4, WDR36, RBMS2, PPARGC1A, TRAV12-2, CCNL1, RHD, FLT1, SYNGAP1, POT1, PPP2R5C, LOC100507022, ANKRD45, CYBB, SOX5, H4C16, ZXDA, PPP4R3B, IMPACT, KIF13A, TAT, IDI2, B4GALNT3, NAT1, COL12A1,
MYOC, DKFZP547J222, SERBP1, ZNF33A, RIOK3, ATF3, GCFC2, N4BP3, BUB3, CCDC70, RCL1, LOC100128176, RB1CC1, IGFBPL1, VN1R3, DBH, ARFGEF3, LOC286149, CCRL2, CCDC90B, RBM18, HAUS2, SPACA5, EFHC1, TAOK3,
CMAHP, PPA1, CMA1, DNAJB7, UNC13A, TEX13A, FAM86FP, LOC100132319, TDO2, ZEB2, HES1, AJUBA, STK10, PTGFR, GPCPD1, RPF1, SYNCRIP, NAA25, GDNF, CEP135, SNHG12, PTPRC, CHCHD7, BLZF1, PIGC,
RRN3P1, SYN2, TSNAXIP1, NDUFC1, ZNF701, ANKRD44, MIXL1, IKBKE, RPS2, S1PR3, TMC5, TFB2M, ZNF561, TENT5C, FYB2, MAPK1IP1L, HIBCH, UBE2N, DLG5, VTI1A, POLR2F, HIPK2, PPP3R2, BHMT, CALCR,
OXSR1, USP16, SLC30A7, WDR38, NR2C1, BTBD7, LGI2, MITF, TARBP1, PPIF, NCF4, GREM2, NOL7, GAGE7, TEFM, UCHL5, GNAQ, ENO1-AS1, TNMD, MCHR2, GIMAP1, DEPDC5, ELP4, DPYS, CCP110,
NLGN1, AHRR, CAMKK2, HAUS5, LEF1-AS1, OCLN, MARVELD2, GBP3, CA4, GPR88, UQCC6, TNFSF4, COL11A1, PCSK1, GLYATL2, ALG13, SRSF3, FMN2, DNAJC6, CIRBP-AS1, TMCO1, ABRAXAS1, YTHDC1, ZNF530, LOC643201,
IGSF1, CENPW, UFM1, GKN2, CCR6, PAQR9, KCNA4, MAB21L1, OLAH, SEM1, CBLN1, PTPRJ, CD164, LRRC39, ALDH1A3, KIF5C, CD3D, LOC100507639, GIGYF1, FSCB, PAQR3, RGS1, ESCO2, WNK3, ARV1,
PLK2, ADAMTS6, OTUD6B, MMP11, CREB5, MB21D2, FEM1B, JHY, SON, EIF5, STX17, CDY2A, UBA2, CMSS1, FBXW7, PRDX1, C1QTNF4, EPS8L3, SPDYE8, TMEM17, TRMT10C, LEP, FGF14-AS2, SYCP2, CD200R1

Study: GSE40844
Link: http://www.ncbi.nlm.nih.gov/geo/query/acc.cgi?acc=GSE40844
